Organism: Homo sapiens
Source: Enrichr library Ligand Perturbations from GEO
Set type: genes differentially expressed after treatment with a ligand
Resource: http://www.ncbi.nlm.nih.gov/geo/

Up-regulated or higher (461):
HIF1A, PRPS2, CSE1L, RUMY4, RRM1, C12orf75, RRN3, TIPARP, HACD2, SAXO6, MIS12, CBX3, CXCL12, RET, DTL, ZWINT, PBK, FKBP5, CCNA2, LOC100288985, SSB, TMEM64, PAK1IP1, FHL1, MGP,
TOP2A, KLHL13, CA2, ZNF260, FIGNL1, PPM1K, CDH26, DSG2, TRIP13, MCM3, UGDH, MAP4K5, RANBP2, ARMC1, HMGB1, UNG, CENPK, MTERF3, SCYL2, GREB1, SLTM, RLN2, GFRA1, INTS2, TMED2,
NARS1, BRIP1, CDC25A, SOCS4, FBXO5, DONSON, STC2, GTF2I, RAB30, PRC1, ANLN, SYTL5, CEP55, HS3ST3A1, RACGAP1, MREG, LYAR, CTNNAL1, E2F7, BMI1, TMX1, NETO2, THAP10, LDHA, HSP90B1,
KIF11, DHX15, CDC45, PDS5A, CASP8AP2, POLA1, GMNN, DDX21, CCNE2, SPAG1, ATP13A3, MCM6, LOC100190986, TMA16, RB1, UPF2, NUP107, CTR9, RFC4, ZNF146, C6orf141, CDT1, NEDD1, WDR75, SFR1,
SCOC, FYTTD1, PRIM1, SLC6A14, SEH1L, OIP5, EIF5B, SPAST, XPOT, HEY2, KIF5B, MCM2, HELLS, BRCA2, SUV39H2, TK1, NUF2, SRSF2, NUP155, GET1, SMG1P3, TPD52L1, POT1, ABCB10, CKAP5,
AMMECR1, SLC38A2, GINS3, AGR2, PRKDC, LARP4, HCK, TCF19, C4orf46, EDEM3, PARP2, PMAIP1, NCAPG2, HSPA4L, HAUS3, MASTL, BRIX1, MCM7, MYBL2, RMI1, RRM2B, YTHDF3, LNCAROD, WDR43, ZBTB41,
LMBR1, RINT1, TMPO, HOOK1, RFC5, CHRNA5, MELK, BRCC3, IGFBP4, SLC1A1, CPSF2, GPBP1, CEBPZ, SPC25, DCK, DNAJB14, RAD54L, SNX10, C2orf69, AIDA, KIF14, CDK1, CERS6, DNMT1, HAUS6,
GORAB, BCAS2, ZWILCH, RECQL, THOC2, PDZK1, RUBCNL, FZD6, NOL11, EZH2, RAMP3, MAN1A1, SEMA3C, NAA50, G2E3, ORC3, GPX8, MAP4K3, MCM4, TFF1, ECT2, DNA2, SMC2, SUPT16H, OTUD6B,
TIPIN, TIFA, ASPM, EIF1AX, ABHD2, GALNT4, GPN3, GOLT1B, NPY1R, NRIP1, SKP2, NEMF, RFC3, TXNDC16, RABEP1, CENPU, FEM1C, SPDL1, CHD1, FANCI, PPIP5K2, B3GALNT1, GLA, CHAC2, TTK,
PCLAF, CAP2, ZNF823, RERG, ABCA12, ASF1B, MAD2L1, ZNF267, KIF21A, DNTTIP2, SGK3, LRRC58, LRIF1, DDIAS, TOPBP1, RAD21, NOL8, CDC6, THAP9-AS1, NMD3, HMMR, YBX1, MCM5, MTHFD1, RAB31,
NRCAM, ANP32E, TPR, POLE2, NCAPH, LNPK, CA12, ZNF680, HMCN1, NUP35, SYBU, MRPL3, RAD51AP1, ZNF43, NOLC1, ELOVL2, GLO1, C2CD5, USP1, INTS13, PLOD2, SGK1, NECAB1, WDHD1, BCLAF1,
DNAJC10, TMEM164, AREG, OXR1, LINC01087, CDC7, NCAPG, RHNO1, ZNF367, ATF1, GUF1, BZW1, ORC6, RPAP3, ATAD2, SLBP, FANCL, AMD1, MKI67, GDI2, PRKAR2B, GEN1, ZNG1F, DDX18, EXOC5,
HAUS1, DEPDC1, MND1, MYB, UHRF1, USP37, KLK11, BARD1, NUSAP1, ARHGEF26, GON7, RMI2, CDCA7, DCPH1, IL17RB, DEK, MSH2, KNTC1, SUCLA2, CCT2, NDC80, CDCA5, DSN1, RRM2, DHFR,
IPO7, TRPS1, IGSF1, LMNB1, EIF2A, CHEK1, QSER1, CCDC47, FEN1, NDC1, EXOSC8, NEK7, PKIB, SYTL4, TMEM168, BRCA1, PRSS23, ZBTB6, DHX9, HSPE1, MIS18BP1, UBA2, SHCBP1, STIL, SRSF10,
SPIN4, ALG8, SMC4, TMOD3, PAICS, EXOSC9, HNRNPH3, GPD2, ARHGAP36, TTF2, UGT2B15, SOX3, MYBL1, CBX5, SMARCA5, DNAJC9, TRMT10C, SMC3, TBPL1, FABP5, HSPH1, CMSS1, SLC7A2, LOC100133660, SELENOT,
VRK1, EGR3, SGO2, PNPT1, SKIC3, BUB1B, ASNSD1, PGR, DLGAP5, TMEM38B, STK26, SHPRH, AGL, EXO1, NCBP1, SLC26A2, NOP58, RAD54B, GNA13, SFXN2, PCNA, RFC2, SLC39A6, HSPA8, POC1B,
HAT1, KITLG, PPWD1, ITPRID2, TIMM21, ORC1, HLTF, ABCE1, CTPS1, C1orf226, NBN, WASHC4, KDM1B, DBF4, ITGB3BP, PCP4, KCTD3, NXT2, RANBP6, TCERG1, CALCR, STAG2, ZNF600, TYMS, SLITRK6,
NOC3L, CENPQ, MBD4, UMAD1, SETP4, HSP90AA1, UHRF2, E2F8, AGR3, TOPORS, CHUK, TMED8, SLC25A32, ACTL6A, MAPK6, ZRANB2, CAND1, TPTE, NEMP1, FREM2, KIF15, DNAJA1, UBE2T, SUCO, GINS1,
CPNE3, MYO5C, RFWD3, PPIF, IARS1, MCM10, RBBP8, PUS7, BRI3BP, RAD51C, CENPH

Down-regulated or lower (139):
CYTOR, BAK1, LYPD1, SOX9, EFNA1, FBXL15, VTCN1, PINK1, UPK1A, IFI35, TMEM140, PRR15, TBC1D2, QPRT, S100P, APCDD1, UBE2L6, SPSB2, RILPL2, GLMP, MALL, ZG16B, ORAI3, PLPP2, IRF7,
TOM1, CLDN9, SELL, TEN1, LOC100288617, SIL1, TP53INP2, RASD1, MXD4, INAVA, DHRS3, SELENOM, LOC100508342, LOC100509764, SCN1B, MB, BLNK, ALDH1A3, BDKRB2, UAP1L1, TMEM45B, SHISA2, NTN4, PARP12, VPS9D1,
SLC31A2, RND1, GABARAPL3, IRF9, CYP4B1, TMEM40, LOC100507644, KRT80, CYP1A1, BAMBI, CAPG, BPIFB1, HILPDA, RNASE4, LYPD3, MARCHF2, MID1IP1, CGN, B3GALT4, DYNLRB2, AHRR, CIMAP3, PKIG, LOC100288911, ELF3,
ID1, SAT2, BEX4, VAMP5, DDIT4, PRSS8, BIK, OAS1, SERHL, CCN2, UPK3A, HCAR3, RAB26, EGLN3, HEXIM2, BMF, EPB41L4A-AS2, PP14571, BST2, IFIT1, ITPKC, IL1R1, ISG15, ST3GAL1, PSCA,
ANG, TSPO, IGFBP3, DEPP1, NYNRIN, GOLT1A, PTK6, WDR13, FAM174B, AQP3, RTN2, IFI27, SMIM5, SAT1, TCF7L1, LOC653602, MISP, STAP2, LMO2, WFDC21P, NDRG1, GRHL3, ITGA3, MVP, CALML5,
PLA2G10, ID3, TNFRSF21, PRRT3, LGALS3BP, C19orf33, GABBR2, TNS3, NUAK1, CRIP1, ADIRF, SERHL2, CYSRT1, PPL

Gene set: estrogen_human_MCF-7 cells_GSE11324_ligand:91
Study: GSE11324
